Organism: Homo sapiens
Source: Harmonizome dataset LINCS L1000 CMAP Signatures of Differentially Expressed Genes for Small Molecules
Set type: small molecule perturbation
Association: gene-small molecule associations by differential expression of gene following small molecule perturbation
Measurement: gene expression by L1000 assay

Increased expression (115):
- 1060P11.3
- AAMDC (adipogenesis associated Mth938 domain containing)
- ABCA1 (ATP binding cassette subfamily A member 1)
- ABCC3 (ATP binding cassette subfamily C member 3)
- ACTG2 (actin gamma 2, smooth muscle)
- AEBP1 (AE binding protein 1)
- ANGPTL2 (angiopoietin like 2)
- ANXA4 (annexin A4)
- ARL4C (ARF like GTPase 4C)
- ASPN (asporin)
- ATP9A (ATPase phospholipid transporting 9A)
- C14orf132 (chromosome 14 open reading frame 132)
- C1QB (complement C1q B chain)
- CAMK2N1 (calcium/calmodulin dependent protein kinase II inhibitor 1)
- CAPG (capping actin protein, gelsolin like)
- CCDC28A (coiled-coil domain containing 28A)
- CD55 (CD55 molecule (Cromer blood group))
- CD99 (CD99 molecule (Xg blood group))
- CDKN1A (cyclin dependent kinase inhibitor 1A)
- CHI3L1 (chitinase 3 like 1)
- CREBL2 (cAMP responsive element binding protein like 2)
- CTSD (cathepsin D)
- CTSK (cathepsin K)
- CXADR (CXADR cell adhesion molecule)
- DCHS1 (dachsous cadherin-related 1)
- DEPP1 (DEPP autophagy regulator 1)
- DKK3 (dickkopf Wnt signaling pathway inhibitor 3)
- DOCK4 (dedicator of cytokinesis 4)
- DPYSL2 (dihydropyrimidinase like 2)
- DUSP4 (dual specificity phosphatase 4)
- DUSP6 (dual specificity phosphatase 6)
- EDN1 (endothelin 1)
- EFNA1 (ephrin A1)
- ETHE1 (ETHE1 persulfide dioxygenase)
- ETV1 (ETS variant transcription factor 1)
- FBLN1 (fibulin 1)
- FCGBP (Fc gamma binding protein)
- FCGRT (Fc gamma receptor and transporter)
- FOXN3 (forkhead box N3)
- FOXO4 (forkhead box O4)
- FXYD6 (FXYD domain containing ion transport regulator 6)
- GPNMB (glycoprotein nmb)
- GPR137B (G protein-coupled receptor 137B)
- GPR37 (G protein-coupled receptor 37)
- GRB7 (growth factor receptor bound protein 7)
- GRP (gastrin releasing peptide)
- GSDMB (gasdermin B)
- GSN (gelsolin)
- HBP1 (HMG-box transcription factor 1)
- HMGB3 (high mobility group box 3)
- HPGD (15-hydroxyprostaglandin dehydrogenase)
- HSD17B11 (hydroxysteroid 17-beta dehydrogenase 11)
- HSD17B2 (hydroxysteroid 17-beta dehydrogenase 2)
- HTRA1 (HtrA serine peptidase 1)
- IER5 (immediate early response 5)
- IKBKB (inhibitor of nuclear factor kappa B kinase subunit beta)
- ING4 (inhibitor of growth family member 4)
- INSM1 (INSM transcriptional repressor 1)
- IRS2 (insulin receptor substrate 2)
- ITGB5 (integrin subunit beta 5)
- JUP (junction plakoglobin)
- KCNJ2 (potassium inwardly rectifying channel subfamily J member 2)
- KLHDC2 (kelch domain containing 2)
- LGALS4 (galectin 4)
- LPCAT1 (lysophosphatidylcholine acyltransferase 1)
- MAFF (MAF bZIP transcription factor F)
- MAN1C1 (mannosidase alpha class 1C member 1)
- MAOA (monoamine oxidase A)
- MFAP2 (microfibril associated protein 2)
- MLPH (melanophilin)
- MMP11 (matrix metallopeptidase 11)
- MMP2 (matrix metallopeptidase 2)
- MTUS1 (microtubule associated scaffold protein 1)
- NOP53 (NOP53 ribosome biogenesis factor)
- NR4A2 (nuclear receptor subfamily 4 group A member 2)
- NUAK1 (NUAK family kinase 1)
- PAPSS2 (3'-phosphoadenosine 5'-phosphosulfate synthase 2)
- PBX1 (PBX homeobox 1)
- PDPN (podoplanin)
- PLSCR4 (phospholipid scramblase 4)
- PSIP1 (PC4 and SRSF1 interacting protein 1)
- PTPRO (protein tyrosine phosphatase receptor type O)
- QPCT (glutaminyl-peptide cyclotransferase)
- RAB13 (RAB13, member RAS oncogene family)
- RARRES2 (retinoic acid receptor responder 2)
- RPS6KA5 (ribosomal protein S6 kinase A5)
- S100P (S100 calcium binding protein P)
- SAT1 (spermidine/spermine N1-acetyltransferase 1)
- SERPINF1 (serpin family F member 1)
- SH3BGRL (SH3 domain binding glutamate rich protein like)
- SLC25A6 (solute carrier family 25 member 6)
- SLC27A3 (solute carrier family 27 member 3)
- SLC35E2B (solute carrier family 35 member E2B)
- SNCA (synuclein alpha)
- SOX4 (SRY-box transcription factor 4)
- SPINK1 (serine peptidase inhibitor Kazal type 1)
- SPINK4 (serine peptidase inhibitor Kazal type 4)
- SPRY1 (sprouty RTK signaling antagonist 1)
- SPRY2 (sprouty RTK signaling antagonist 2)
- STON1 (stonin 1)
- SWAP70 (switching B cell complex subunit SWAP70)
- SYNE2 (spectrin repeat containing nuclear envelope protein 2)
- TCEA2 (transcription elongation factor A2)
- TFAP2A (transcription factor AP-2 alpha)
- TGIF1 (TGFB induced factor homeobox 1)
- TIMP3 (TIMP metallopeptidase inhibitor 3)
- TMEM35A (transmembrane protein 35A)
- TMSB15A (thymosin beta 15A)
- TPP1 (tripeptidyl peptidase 1)
- TRAPPC6A (trafficking protein particle complex subunit 6A)
- TRD (T cell receptor delta locus)
- TRIM2 (tripartite motif containing 2)
- TXNIP (thioredoxin interacting protein)
- TYROBP (transmembrane immune signaling adaptor TYROBP)
- VAT1 (vesicle amine transport 1)

Decreased expression (78):
- P4HA2 (prolyl 4-hydroxylase subunit alpha 2)
- NPR3 (natriuretic peptide receptor 3)
- GLIPR1 (GLI pathogenesis related 1)
- TACSTD2 (tumor associated calcium signal transducer 2)
- SPAG4 (sperm associated antigen 4)
- ALDOA (aldolase, fructose-bisphosphate A)
- DNAJB1 (DnaJ heat shock protein family (Hsp40) member B1)
- KRT10 (keratin 10)
- ABCC5 (ATP binding cassette subfamily C member 5)
- FKBP14 (FKBP prolyl isomerase 14)
- NKX3-1 (NK3 homeobox 1)
- ALDOC (aldolase, fructose-bisphosphate C)
- RRS1 (regulator of ribosome synthesis 1)
- INSIG1 (insulin induced gene 1)
- GCLM (glutamate-cysteine ligase modifier subunit)
- OAT (ornithine aminotransferase)
- PSMD12 (proteasome 26S subunit, non-ATPase 12)
- MAGEA3 (MAGE family member A3)
- DIRAS3 (DIRAS family GTPase 3)
- FAH (fumarylacetoacetate hydrolase)
- VLDLR (very low density lipoprotein receptor)
- CCL2 (C-C motif chemokine ligand 2)
- IGFBP3 (insulin like growth factor binding protein 3)
- MAL (mal, T cell differentiation protein (MAL blood group))
- PNP (purine nucleoside phosphorylase)
- MAGEA6 (MAGE family member A6)
- IL6ST (interleukin 6 cytokine family signal transducer)
- STC2 (stanniocalcin 2)
- SQLE (squalene epoxidase)
- EGF (epidermal growth factor)
- TNFAIP3 (TNF alpha induced protein 3)
- ABAT (4-aminobutyrate aminotransferase)
- YARS1 (tyrosyl-tRNA synthetase 1)
- NR3C1 (nuclear receptor subfamily 3 group C member 1)
- SPATS2L (spermatogenesis associated serine rich 2 like)
- SLC39A14 (solute carrier family 39 member 14)
- BAG2 (BAG cochaperone 2)
- FAM162A (family with sequence similarity 162 member A)
- MOK (MOK protein kinase)
- PAX8 (paired box 8)
- PGM1 (phosphoglucomutase 1)
- ENO1 (enolase 1)
- BST2 (bone marrow stromal cell antigen 2)
- RCAN1 (regulator of calcineurin 1)
- TAP1 (transporter 1, ATP binding cassette subfamily B member)
- FABP5 (fatty acid binding protein 5)
- ADAMTS1 (ADAM metallopeptidase with thrombospondin type 1 motif 1)
- HIGD1A (HIG1 hypoxia inducible domain family member 1A)
- CD58 (CD58 molecule)
- NOP16 (NOP16 nucleolar protein)
- GSTM3 (glutathione S-transferase mu 3)
- S100A2 (S100 calcium binding protein A2)
- SCARB1 (scavenger receptor class B member 1)
- PLOD2 (procollagen-lysine,2-oxoglutarate 5-dioxygenase 2)
- QPRT (quinolinate phosphoribosyltransferase)
- GPC3 (glypican 3)
- YME1L1 (YME1 like 1 ATPase)
- GPI (glucose-6-phosphate isomerase)
- DHCR24 (24-dehydrocholesterol reductase)
- GSPT1 (G1 to S phase transition 1)
- DDIT4 (DNA damage inducible transcript 4)
- MLLT11 (MLLT11 transcription factor 7 cofactor)
- ALDH18A1 (aldehyde dehydrogenase 18 family member A1)
- SLC2A6 (solute carrier family 2 member 6)
- SLC7A5 (solute carrier family 7 member 5)
- SRPRB (SRP receptor subunit beta)
- PDXK (pyridoxal kinase)
- PPIF (peptidylprolyl isomerase F)
- MSMO1 (methylsterol monooxygenase 1)
- TSLIG3A (tRNA splicing ligase complex subunit 3A)
- CDH2 (cadherin 2)
- BNIP3 (BCL2 interacting protein 3)
- FKBP11 (FKBP prolyl isomerase 11)
- ASNS (asparagine synthetase (glutamine-hydrolyzing))
- AK4 (adenylate kinase 4)
- DHCR7 (7-dehydrocholesterol reductase)
- TFRC (transferrin receptor)
- AMD1 (adenosylmethionine decarboxylase 1)

Set: BRD-K52911425_GDC-0941_HA1E_24_h_3.33_um
